TSSK3
Homo sapiens, Harmonizome dataset LINCS L1000 CMAP CRISPR Knockout Consensus Signatures

testis-specific serine kinase 3. This gene encodes a kinase expressed exclusively in the testis that is thought to play a role in either germ cell differentiation or mature sperm function. [provided by RefSeq, Jul 2008] (NCBI Entrez Gene Database, 81629)

Link: https://ncbi.nlm.nih.gov/gene/81629
Set type: gene perturbation
Association: gene-gene associations by differential expression of gene A following perturbation of gene B
Measurement: gene expression by L1000 assay

Increased expression (250):
GNAS, MECOM, TCTA, RGS5, PDZD2, PPL, KANK1, ADGRL2, TGM2, CYP4B1, ANXA3, PODXL, SPRY1, TENT5A, MEIS2, BST2, MNAT1, TCF4, ADIPOR2, GYS1, GPX3, LGALS3BP, IRAK1, S100A9, AKR1C2,
FMO2, MTUS1, NSDHL, FPGS, FABP4, RHOBTB3, ELANE, FZD6, CHD7, TNS1, TENM3, FASN, KRT6A, ELP1, CDH2, LYPD1, TCF12, FZD2, EGFL6, MFAP4, LRIG1, G6PD, NFATC3, MEOX2, TMCC1,
SOX11, GPC3, HSPB8, CLIC5, IFITM3, SLIT2, SLPI, CALR, DYNLL1, ABLIM1, ALOX5AP, IFI44L, USP6NL, GPATCH8, CD70, CDA, AZU1, GALNT14, ANP32A, FRS2, KPNB1, PRKD2, SETBP1, HLX, TBC1D16,
ADH1B, PRTN3, ADAM10, TGFBR3, MSL1, AHCYL1, SCD, MYC, ARHGAP44, SIX1, S100A2, GLUL, PGC, MYO5C, CS, KIF14, S100A8, PRPF8, GAB2, UCHL1, CFB, SLC38A1, ATRX, DLD, EMX2,
MECP2, PRKD3, MET, SNCG, SPP1, MALL, RNPS1, PLA2G2A, ADAMTSL3, IFI27, PDE3B, TNS2, HACD3, LRP5, ADGRF5, PILRB, SNHG14, SEC14L1, TLN1, PSMD10, FMR1, TNFSF10, ZNF22, MPPED2, CANX,
ATP6AP1, OAS3, CEACAM1, VLDLR, CFTR, MSLN, ATAD2, HACD1, XAF1, RET, ASAP1, DPP8, MAML1, OXA1L, ANKRD10, MPO, RNF130, CHD9, IFIT3, PDHA1, PALMD, RNF44, DHRS2, HSPA4L, TMOD3,
RERE, SMARCC2, LMAN1, PPP2R2B, CCDC86, XIC, ME1, SRSF1, PCOLCE2, CXCL11, PFN2, SETD5, PRDX2, SEPTIN6, PRMT1, CUX1, LAMA2, NME4, NDUFAF3, LSS, FMOD, CACNA2D2, SPTBN1, TACC2, HSD17B11,
MS4A3, SPRR1B, DHCR24, ACSL1, PIAS1, KLF7, ANKRD17, HP, CERS2, MAN2A1, FBLN1, CHI3L1, DLG1, SCGB1A1, ARID1A, KTN1, ATP6V0E2, RPRD2, EIF5B, ABCA1, S100A12, HYAL1, LIMCH1, EFEMP1, GNA11,
JAK1, TSPAN7, RELN, TASOR2, ACTN4, FOCAD, NNT, PRPF3, XPO7, RBMS1, GABRE, FGF9, RPS6KA3, USP18, LUM, PIEZO1, ZWILCH, SLC35G2, AK1, TRIO, C3, AP3D1, USP34, IMPDH1, ZNF281,
SPRY2, SPDL1, ODAM, CCN3, DROSHA, FSTL3, POLR2D, PHACTR2, TNFRSF1A, OSBPL9, SECISBP2L, AHCYL2, ALPK3, CTSG, ACSL3, AHSA1, RNF10, KLHDC10, PCBP4, DDIT3, TUBA4A, SERPINB8, ETV5, ARHGEF12, KMT2A

Decreased expression (249):
CRIP1, RPS4Y1, NLRP2, BAMBI, AMIGO2, EIF5A, RGS10, THBS1, ALCAM, BIRC2, SCGB2A2, GRB7, EVI2A, THY1, GREM1, CDH1, SPINT2, MMP7, HTRA1, GUCY1A1, SLC12A2, VCAM1, BPHL, NTS, SNHG32,
ZNF721, SAT1, LY75, IFI6, TOX3, SERPINE2, BIRC3, TFF1, MDK, CKS2, CD52, TUBB2A, FST, TFF3, EPCAM, KLF10, PADI2, DEGS1, NNMT, HMGB2, AHR, COL11A1, MLF1, MMP9, DEPTOR,
NID2, GALNT7, IER5, CAMK2N1, C2CD5, MFAP3L, IER2, NTRK2, KMO, CYCS, SCGB1D2, CD86, TNC, COL10A1, KRT7, TKTL1, PCK2, MLPH, VNN1, GSTO1, MAP7, RAP2A, NUSAP1, CEP15, ITGAV,
DNAJC12, IGFBP5, ACP5, SKAP2, UPP1, CLDN3, EGR3, PRKACB, RCAN1, UGT2B15, SLC1A1, GSTZ1, PHLDA2, ELF3, RAI14, HLA-DQA1, C1orf54, HEY1, CDCA4, PDGFRA, FAM131A, KRT19, DYNLT3, RAB40B, XPNPEP1,
PBLD, CALB1, MAFF, ARPC4, PHTF2, ZNF160, CXCL12, BNIP3L, SOX9, ATP8B1, CD83, MYBL1, NUDT11, RAB25, HAL, JAG1, SDC1, HAUS2, ENOPH1, DCTPP1, PON2, MB, PIP, TMEM158, GBA3,
HEPH, HMGCS2, VAMP8, GJA1, GLIPR1, CGA, SERHL2, AGA, APOBEC3B, JCHAIN, LEFTY1, STX8, TFAP2C, TMEM14B, ASRGL1, KRT81, YTHDF1, SERINC5, CD300A, CIRBP, TM4SF4, ABCC4, SNRPG, MICAL2, DUSP5,
TCF7, CUTA, ATP2A3, CHN2, CST1, SNAI2, ISYNA1, FAM162A, CORO1C, RAB29, CTBP2, NPIPB3, EIF3I, SPON2, FTH1, CRABP1, PDLIM3, EFHD1, WFDC1, HLA-DMB, GNG11, ADD3, BEX4, DDIT4, CTSK,
BCL2A1, SRC, CCNE2, TOB1, ICAM2, GUCY2C, HSD17B8, COBL, OSBPL8, NPR3, COXFA4, ZFAND1, BASP1, CEBPG, FEZ1, ACTR3, LYRM4, CNN1, TOR3A, PTS, VIM, NVL, STEAP1, AKR7A3, FXYD3,
HMGN4, CDH11, JOSD1, CD40, STAMBP, GPR137B, CA2, WSB1, LGALS4, KLF11, CMPK1, NDUFB5, CLDN4, ZMYM2, TACSTD2, COL6A3, MEF2C, EIF1AY, DLX5, NCALD, NRIP3, PER2, TXNIP, CYBA, RAMP1,
S100P, NANS, RAP2B, ELF5, ITGAE, GUSB, FKBP9, MARCKS, SDC4, IMPACT, SCUBE2, CDC42, PUF60, NXT1, ABHD11, TRIM8, CD48, LXN, HEXB, UROS, PRKAR2B, SLC44A4, IGSF6, SH2B2
